Organism: Homo sapiens
Source: Enrichr library LINCS L1000 Chem Pert
Set type: genes differentially expressed after treatment with a drug or compound
Resource: https://clue.io/

Up-regulated or higher (49):
HTR5A, FERMT2, TCF12, BAZ2A, APOBEC3A, PGM5, ADH5, ELAVL4, ZNF148, IL12A, BTF3P11, DYNC2LI1, AHCYL2, ALDH7A1, LEPR, LMO4, CETN3, CLU, CCL18, ADRA2A, SNCA, H1-10, AP3B1, EIF3G, ASRGL1,
P2RY14, AGRN, CCDC59, IL6ST, PRAF2, YRDC, CRTAP, ASS1, C11orf71, PARD3, C2CD5, CBLL1, CTBP2, P2RY2, BMAL1, TAF6, YJU2, CD84, ALDH3A1, NPHP4, C14orf93, CYP1A2, NPAS2, CDH3

Down-regulated or lower (28):
KCTD12, ACOX1, NPR2, DDX28, CAPNS1, B4GALT4, ATG3, DPY19L2P2, CDC14B, EDNRB, ARID4A, CACNB1, AGL, TASOR2, TOP2A, SMYD3, API5, BICD2, DUSP26, YWHAE, ARHGEF2, DSCR4, FAM234B, ADRA1A, EXOG,
ADCY2, CLN3, HLA-DRA

Set: CPC007 A549 6H-psh 013-10.0
